Screen: Cell-essential genes in Mel JuSo
Species: Homo sapiens
Database: BioGRID ORCS
Description: To identify gene hits at an FDR < 0.05, ORCS estimated FDRs for the CERES Avana dataset using customized gold-standard positive and negative sets of genes. The custom positive set included genes essential in at least 90% of cell lines in both the CERES Avana dataset (PMID:29083409) and the 10 lines included in Bertomeu et al. (PMID:29038160). The custom negative set included genes essential in zero cell lines from one of the two datasets and in <=10% of the other dataset.
Cells: Mel JuSo (Melanoma Cell Line)
Setup: Timecourse, 21 Days
Phenotype: cell proliferation
Library: Avana (CRISPRn, knockout, Cas9)
Format: Pool, negative selection
Genes scored: 17670
Analysis: CERES
Hit criterion: Score.2 (FDR) < 0.05
Study: Meyers RM (2017), PMID 29083409

Hits (2132):
PSMB3, RAN, BUB3, POLR2L, EEF2, ATP6V1B2, RPL37, RPS20, RPL12, CDC123, PSMB6, AIRIM, SS18L2, RPL4, GINS2, VPS25, KIF11, PSMD7, RPL23, RRM2, AARS1, TXNL4A, PSMA3, SNRNP200, YRDC,
EIF2S1, WDR43, MYC, RPP21, ESPL1, SARS1, RNGTT, NUP43, FARSB, CPSF4, PSMD14, NIP7, POP5, PSMA1, RUVBL1, DDB1, RACK1, THAP1, CDC27, DPAGT1, RPS11, SNRPD1, POLR2I, POLR1C, UTP4,
TRMT112, CDC45, RPL9, ANKLE2, TBC1D3C, WDR75, PLK1, LUC7L3, NCAPG, POLR2J, MED30, DNAJC9, DBR1, SRBD1, TBC1D3H, POLR3A, PRPF8, RFC3, LSM2, POLR3H, TINF2, MMS22L, MASTL, WEE1, PCNA,
SOD1, RPL27, CHAF1B, RRM1, SF3B4, LRR1, MAK16, MED11, H3C15, COPB1, PRPF38B, TARS1, AFG2B, DONSON, CDCA8, DTYMK, RPS13, SNRPB, SBDS, INTS11, XRCC6, CHMP6, OSGEP, ELP5, SYS1,
COPS6, KPNB1, SRSF7, FAU, NELFB, PSMG4, POLR3K, SNRPF, TOP2A, DHX37, NFS1, LONP1, EIF5, PMPCB, RPL19, RPP40, CDK7, ORC6, SRSF2, ATP6V0C, PAFAH1B1, SNAPC1, POLR2C, LYRM4, DYNLRB1,
CCT3, SLC39A7, PDCD2, EXOSC8, RFC2, INTS6, SPC24, SUPT5H, PSMA6, ELOB, ETF1, RPL10A, WDR82, CTCF, ATP6V1F, PHF5A, TIMELESS, CPSF2, RNPC3, CDC5L, SNAPC3, POLR2E, HNRNPK, SOD2, SNRPE,
HAUS1, PSMB4, ATP6V1A, SRSF3, PDRG1, ARMC7, PFDN2, NEDD1, CDC20, RPS6, UTP15, SNAPC5, TXN, PSMA5, CLNS1A, SF3B5, PRELID1, RRS1, HEATR1, NUDT21, EIF4A1, SCAP, YARS1, TBCB, DDX41,
POLE2, RPLP2, ATP6V1G1, CDC16, RPLP0, MARS2, DUT, MCM7, DAD1, PELP1, RBM8A, DDX49, SF3B1, RBM22, BUD31, POLD3, TSR1, PSMB5, SMC2, CIAO1, WDR77, WDR18, RPS28, KARS1, GEMIN5,
MTBP, MIS18A, COPB2, ANAPC11, HAUS5, CDK1, WARS1, RPS8, DHX33, RPL11, SFPQ, NOP56, UBE2M, GPN2, DDX47, TAMM41, ZMAT2, VCP, YARS2, PMPCA, NCBP2, CCT4, INTS3, RPA2, SOX10,
PRPF19, TAF6, WDR74, RMP64, HSPA9, WBP11, ALDOA, RPS3, DNAJC17, RPS16, NOP2, ZNHIT2, GUK1, TIMM10, ARL2, PSMA7, RSL24D1, SNRPA1, PRC1, RPS29, PSMD3, ILF2, SMC4, RPL31, EIF3E,
DYNC1H1, RPL18, MIS18BP1, TRIAP1, NDC80, SMU1, COPG1, HYOU1, RPS9, PRPF38A, GTF2B, LTO1, RAD21, DARS1, CRCP, RPS15A, CHEK1, ALG2, DHX15, EIF3CL, POLR2B, NIFK, RPL27A, CCNA2, DHX8,
NACA, EIF3A, SDE2, SNRPD2, GTF3A, QARS1, NUS1, TUBGCP2, RPL7, MTREX, DTL, HSPE1, RPL3, XPO1, PRMT5, CDC7, ATP6V0B, NOL10, RPS27A, CPSF1, CHMP2A, GGPS1, CDC23, SF3A2, INTS9,
PUF60, RPL17, TUBB, XAB2, GINS1, PMF1, PSMD4, RUVBL2, PCF11, SNRNP25, SF3A1, MED8, VMA22, SAP30BP, PRIM1, SUPT6H, EMC3, PAK1IP1, GSPT1, XRN2, RBM25, PPWD1, RPN1, SF3B3, SAP18,
SREBF1, EIF1AD, SAE1, ATP2A2, PSMD13, FERMT2, UBTF, ALG11, LSM8, SF1, RPL6, PSMB2, MCM4, PDCD11, ARIH1, FNTB, WDR5, TAF8, IPO7, BUD23, NHLRC2, RPS12, GAPDH, ROMO1, POLR1A,
NOC3L, DHDDS, RPA1, NEDD8, TRNT1, RABGGTB, MRPL21, PSMD6, ATL2, RPAIN, COPA, TRAPPC4, U2AF2, NUTF2, RRP12, ACTR2, RPL7A, TONSL, RPL24, AURKB, CIAO3, WNK1, PRPF31, TAF1C, TTC27,
TTI2, SRP14, PSMC3, ZPR1, EIF4A3, LETM1, TCP1, TRRAP, RACGAP1, DHPS, EIF2B3, RRN3, MVK, NUP133, NMD3, BUB1B, CIAO2B, PTPMT1, TRAPPC1, CCT2, DCLRE1B, GPN3, EIF3B, MTOR, NOC4L,
TERF1, RPL36AL, NVL, DCTN5, USP5, EIF3I, NUF2, CHAF1A, CAPZB, POLR3B, NUP93, H2BC11, RIOK1, BIRC5, NCAPD3, EXOSC6, SNAPC2, GPN1, EIF3M, NOP16, CENPW, TRAPPC8, SENP6, CNOT3, DNM2,
SETD1A, SSU72, IMP4, PGD, URB1, NOL9, UBL5, PPA1, ELP6, VHL, ALG1, CCND1, RPL8, CDAN1, DDX56, BRF2, RCC1, NOL6, LSM7, GTF2A2, DCTN6, PEX6, RNF4, UTP3, CDIPT,
UTP20, PWP2, NOP10, COPS5, POLE, THOC1, EIF3G, TPI1, POLR2D, SNW1, TRAPPC3, METTL16, PABPN1, GTPBP4, MCM5, RPL37A, RPL5, PCBP1, RTCB, CDT1, PSMA4, RPS3A, TOMM22, MAT2A, MDN1,
VARS1, SMG1, RPA3, CKAP5, EEF1G, SUPV3L1, EXOSC10, PSMA2, MED17, NAA50, MAD2L2, FOXD4, ZBTB11, COASY, PAM16, RPS24, NRAS, ECD, NCAPG2, POLR2A, RPP30, SBNO1, CLTC, GINS3, CLP1,
FBL, TOMM40, COPE, PLK4, NOP14, CINP, BYSL, CENPN, EMC7, SRP54, GTF3C6, ELP3, PSMC5, HEMK2, CFAP298, FCF1, SEC13, PSMD1, HSPA14, KIF23, HSPA5, ELP1, DDX55, UBA2, SSRP1,
IARS2, NFYC, SEC61A1, MARS1, NARS1, RABGGTA, RPAP1, CDK9, CHD4, KIN, YJU2, CHMP4B, RBM39, NAA15, RPL32, CWC22, RPL13, TERF2, NRDE2, PAXBP1, MVD, HARS1, UFM1, GNL2, SPOUT1,
PSMB7, SEH1L, SCFD1, KRI1, PPP2R1A, SCD, ILF3, SNF8, BRIX1, MRPL4, GPS1, PDAP1, TPX2, SNU13, RPL14, SPCS3, PMVK, PFDN6, PHB1, INTS4, MED1, PRPF6, HNRNPC, UBE2D3, EXOSC4,
ZNF574, RPL36, RAD9A, U2AF1, BRD4, ANKRD20A2P, ERH, PTPN23, ANAPC2, CHERP, PRMT1, UBE2N, BMS1, CSTF3, FIP1L1, CSTF1, HNRNPH1, SMN2, RBM48, RPS19, SF3B2, IMP3, SYF2, PPP1R12A, XRCC3,
ACTR1A, IPO9, TMED7, PCID2, MOCS3, ANAPC4, NOP58, CACTIN, ACTL6A, POLR1E, SPC25, RCL1, POLR2K, URM1, CTDP1, SASS6, MRPL33, DDX24, PYROXD1, MED6, CHMP5, SMG6, ISCU, PLA2G10, YEATS4,
MFAP1, ECT2, EPRS1, RPS25, CCNH, PRPF40A, MNAT1, ZMAT5, TIMM13, H2BC13, PSMC1, ACTR6, MDM2, TNPO3, PSMG3, GET3, TARS2, PELO, IARS1, SMC3, TMA16, SLC25A3, HSPD1, INTS7, PPA2,
YKT6, COG3, MRPL57, CSNK2B, RBBP4, SLC7A6OS, NDOR1, PPP2CA, ELL, CENATAC, SNRPC, KANSL3, SART1, AFG2A, RBM14, SNRNP27, PSMC6, GTF2F2, SNRPD3, SART3, RBMXL1, EIF2B2, PPP4C, TBCC, FARSA,
POLD1, C19orf53, RSL1D1, AQR, ZNF830, FEN1, PIK3C3, JAZF1, NHP2, TUBG1, MRPS23, CHCHD4, PKM, RBBP6, EIF6, MCM2, PPP1R10, NPAT, TSG101, XRCC5, COPZ1, SRFBP1, CSE1L, WDR1, CPSF3,
ADSL, TANGO6, RBM19, GTF2H4, IPO5, POLR1B, EP400, ZNHIT3, NSMCE3, RPL23A, DDX54, TICRR, EMC1, DDX10, THOC7, CMPK1, NAE1, PSMB1, NRBP1, CRNKL1, DMAP1, RBBP8, EBNA1BP2, BARD1, ARCN1,
SF3A3, NOB1, GBF1, PCBP2, NCAPH2, EIF5A, GRPEL1, CHORDC1, HRAS, RPF1, TBL3, BORA, RPL18A, NDUFAB1, H2BC14, CCT8, NLE1, DDX42, MED22, CENPK, COPS3, GARS1, WDR55, HINFP, UBE2L3,
CIAPIN1, CYC1, URI1, NPLOC4, RPL34, POLR2G, PAF1, RPL15, MED9, KTI12, USP36, HNRNPM, RNMT, GTF2E1, TOMM20, TAF7, CNIH4, RPS23, RPS18, PABPC1, CYB5B, INCENP, POLR3D, NSMCE1, ZNF207,
SHQ1, PPAN, NUP205, HARS2, UPF2, DYNC1I2, DDX21, MLST8, ISY1, GFER, POLR1F, CDC6, POLR2F, EXOSC3, MRPL53, OIP5, CDC37, DPH3, PKMYT1, MRPS21, WDR3, WDR12, TFRC, NCAPD2, SUPT16H,
PGS1, TOP3A, TLN1, MRTO4, CDC73, PWP1, EEF2KMT, SMG5, RNASEH2C, EXOSC5, RPS14, RPS5, MED4, NRF1, VPS41, RBM17, FBXO5, INTS5, BCLAF1, RAE1, HSD17B12, SON, SRP72, PPP6C, UBIAD1,
MRPL49, LSM3, TEDC1, MMS19, POTEG, ATP5F1B, EXOSC2, KCMF1, ATP5ME, CTPS1, TAF10, PTDSS1, GMPS, KAT8, RPS17, DERL2, NUCLEOLIN, CTU2, SNUPN, ABCE1, CMTR1, DNAJC11, EEF1A1, DNAAF10, MPHOSPH10,
TTK, RPL35, WDR7, BRF1, PHF12, MRPS11, VRK1, CDC42, CCNK, MRPL12, NELFA, MTPAP, CEP43, NCBP1, NXF1, MCMBP, RRP15, ST20-MTHFS, WDR25, RPRD1B, TAF5, SMNDC1, WDR46, XPO5, NAPA,
NOL7, SNIP1, ADAT2, CPSF6, AP2M1, RFT1, RPE, SLU7, POLR3F, TRAPPC11, RNPS1, MAU2, WDR70, GEMIN6, TBCA, UBR4, RTTN, ALG14, SPCS2, SNRNP35, FDPS, DCTN3, CARS1, VIRMA, RPTOR,
AP2S1, PSMC2, KRR1, MRPL43, TSPYL5, AFG3L2, H2BC4, KIF18A, SNRPG, IK, CCDC86, GALP, YBX1, PSMD2, EIF2B1, NSF, STRAP, TTI1, ABCF1, SURF6, AHCYL1, RFC5, NUP88, IFITM3, GOSR2,
TUBGCP4, PLRG1, SNRNP70, HYPK, GINS4, TUBGCP3, TARDBP, ANKRD49, VPS28, ZNHIT6, GEMIN4, RBBP5, ACO2, MRPL10, ESF1, DDX51, MRPL16, VPS13D, RAD51D, MRPL15, DDX27, EFTUD2, NDUFB6, BANF1, COPS4,
UPF1, NR2C2AP, POLA2, CEBPZ, AAMP, FMC1-LUC7L2, VMA12, OSTC, NOM1, NOTCH2NLA, NOLC1, ACTR8, AARS2, MRPS5, TMEM258, RPAP2, NUP85, TSEN2, CTNNBL1, ANAPC13, DDX59, WDHD1, AKIRIN2, POLR1H, CHCHD1,
EIF3D, GLRX3, COPS8, ANAPC5, RPLP1, AURKA, ZNF492, ARF4, UBAP1, TUT1, LSM4, DIS3, METTL1, DICER1, CCDC59, AK6, MRPL39, MRPL41, MRGBP, PARS2, CYCS, ARGLU1, NUP214, FAM86B1, TUBA1C,
UBA3, NDUFS5, MED26, ATP1A1, GTF2A1, MARK2, SYMPK, RPS2, TUBGCP5, TIMM44, RNASEH2A, EIF4G1, BOP1, PSMD11, FNTA, PTPA, ELAC2, STIL, TAF2, CENPA, MRPL2, USP7, IPO11, HNRNPA2B1, UTP11,
RPN2, PRELID3B, EIF3H, VPS35, PRPF3, MRPS6, UTP23, SMG7, TRAPPC5, PTK2, MED28, TSEN34, RIOK2, MSTO1, HLA-C, AHCTF1, POLR2H, SEPHS2, METTL14, EIF4E, TPT1, PRPF4, MEPCE, RTF2, DOLK,
METAP2, PEX1, RPL17-C18orf32, PPIA, C3orf38, TELO2, RCC1L, RPSA, DDOST, SRP9, MRPS31, CUL1, ZC3H8, PPP1R2, CWF19L2, SEM1, THAP11, RIC1, NOP9, POP1, RANGAP1, NUP62, GLMN, CCT5, PEX26,
SRSF10, HAUS6, ATR, PHB2, RPP14, TTC1, EIF3F, RPF2, DNAJA3, SACM1L, MRPS22, CDC40, ARHGEF7, NPIPA1, RBM28, ZNG1B, GMPPB, NUP155, NUDC, GET1, RGPD6, USPL1, CEP192, RTRAF, KRABD5,
TICAM2, OR4F4, H2AC20, MRPL13, U2SURP, BRCA1, XRN1, UBR5, SNAPC4, MRPS35, YY1, POT1, HSP90B1, NAT10, TYMS, H2BC6, DOHH, UBE2I, UTP18, CENPH, PPP1R11, ZNF407, ACTR10, SKIC8, UFD1,
GCN1, UBE2O, ORC4, MRPL27, MRPL45, DCTN2, NBAS, VPS51, MCM3, SRP19, ELP2, ACIN1, H3C13, STX18, ZEB2, COX7C, IRS2, CCNL1, RPL26, AIP, HNRNPU, EARS2, MRPL35, BUD13, CNOT9,
RAD51, FAM25G, SEC16A, TPR, CENPT, ATF4, ZNF559, CRKL, ARPC3, TRPM7, BANP, KDM2A, ORC3, EIF4G2, EIF2B4, COX5A, NAA25, DDX11, VMP1, TEX10, EXOSC1, METTL3, FNBP4, RRP7A, TXNRD1,
TRMT5, UQCRFS1, LSG1, UQCRH, EMC4, SPRTN, SDHD, IPO13, SLC7A5, DHRS7B, MED10, TOPBP1, LSM6, MRPL14, VPS37A, TAF1B, PPIL4, WWTR1, RBAK-RBAKDN, USP8, ZFC3H1, NAF1, THOC3, STX5, HMGCS1,
NSA2, SUGP1, PSME1, TEDC2, NUP160, COX6C, SUMO2, RNF20, THG1L, ABT1, DNM1L, SRSF11, KRTAP5-7, NUBP2, MED18, HTRA2, SKA3, SMARCB1, CHMP7, CDK2, MRPS14, NUDT4, EXOC4, KCTD10, GNB1L,
VARS2, POLD2, ATP6V1E1, NUP153, FAF2, JMJD6, UBA52, POLG2, UROD, ISG20L2, SRRM1, PYM1, RGP1, RPAP3, ICE1, POLR3E, NAA20, SAMM50, PTBP1, EFL1, ZNF236, POLR3C, CRLS1, DR1, PEX10,
PSMC4, MZT1, ATP6V1C1, MRPL55, HAUS3, MBTPS1, ATP5F1C, ZNF816-ZNF321P, ZCRB1, ZNF593, LENG8, MRPS34, MED29, MRPS18B, DOLPP1, FXN, KRTAP4-2, ING3, BRCA2, MRPS16, REV3L, PTCD3, COX5B, PSMD12, POLG,
DDX1, INTS1, ACSL3, UBA5, NDUFA11, NFYB, PPIE, ZNF253, PPRC1, NDUFB4, MTCH2, MRPL3, RMI1, SIN3A, NUP98, PNKP, ERCC2, C17orf58, TSLIG3B, BCL2L1, GTF3C1, MST1, MRPL17, NUMA1, NUBP1,
MRPL18, HNRNPL, ISCA2, ATP5F1E, TOP1, HGS, NBPF3, GTF3C2, TRMT61A, BUB1, TIMCC, MCM3AP, KLC2, MED19, TSC22D2, RPL41, PES1, RAC1, HMGCR, AATF, TFAM, LAMTOR4, SFSWAP, PPP1R8, ZNF468,
RPL30, GTF2E2, RRAGA, SGF29, MANF, ORC1, RPS15, DHFR, NOL12, NPM1, COX10, WDR33, ACBD5, HAX1, COQ4, ATP5F1D, MRPS24, TTC4, COPS2, RAD17, AQP7, MYBBP1A, MRPL51, TGS1, ZBTB17,
DDX23, UTP25, PPP4R2, LTV1, GGTLC2, IFITM2, MRPL32, RPS21, ATP5MG, BDP1, AGAP6, MED20, GRWD1, ZC3H18, CYP2A13, EWSR1, E4F1, MRPL37, SETDB1, SEC61G, EMC6, EIF2B5, KAT5, LGALS3BP, MRPS10,
OST4, DENR, ATP6V1H, TP53RK, NDUFB8, PI4KA, ZNF317, VPS18, CNOT2, SOCS3, THOC5, SDHB, NDUFA5, TADA1, EXOC3, CCAR1, GLRX5, MCM6, NUP107, CNOT1, DUSP10, ZBTB35, TBC1D3B, SOX9, PPP2R3C,
SEPSECS, PHAX, CLPB, CFD, COA6, IGF1R, ZNF24, GOLGA6A, RNF168, TRIT1, NOL8, EXOC5, CDCA5, PNPT1, TPP2, TKT, SPATA31A6, GLE1, CEP131, NDUFS2, DNLZ, H3-3A, ALG1L1P, DNTTIP2, PREB,
SARS2, GTF2H1, LRRC37B, NOP53, KRTAP10-9, DDX20, GNL3, NSL1, EGLN1, VPS45, SRSF1, ANAPC1, 729574, CENPP, PPARGC1B, GTF3C4, PRKRA, GRSF1, NUP54, PPIL2, PGAM1, RARS2, SEC61B, WDR24, AHCY,
GET4, ZNG1C, GJA3, MED24, TDP2, EEF1B2, LRPPRC, INTS8, DHODH, DHX36, MRPL36, BOLA2, AMFR, ATP5MF, SEC62, NOPCHAP1, GFPT1, SRRT, MIS12, PEX19, MRPL46, AURKAIP1, USF2, BCAR1, TRAIP,
EXOSC9, CAMLG, CSNK1A1, YJU2B, STAT5A, TBCD, PALM2AKAP2, ARFRP1, H1-4, GABPA, H2AX, COP1, IMPDH2, CTDNEP1, EPN3, PNN, VPS29, PSTK, HAMP, TFDP1, HAUS4, CUL2, TADA3, CTR9, VEZT,
VPS33A, EXOSC7, RBM4, FARS2, YPEL5, TNNT2, FSAF1, EIF1, ZNF335, MRPL9, EXOC2, ATP6V1D, TIPRL, TIMM9, MED7, OGDH, NELFE, SHOC2, MRPL24, HAUS8, OR1E2, MRPL34, RNF8, MRPL38, MED23,
PTCD1, EXOC8, NDUFAF8, ZC3H10, MTX2, MAPKAP1, SMC5, CEP152, ACLY, ATP5PB, RTF1, RPL28, TXNL4B, TSEN54, ANKS6, GFM1, TPRKB, KNL1, MRPS12, HSCB, INTS12, YAE1, LSM11, BCS1L, SGO1,
DARS2, PRORP, WDR83OS, H3-3B, MRE11, NOC2L, OGFR, TIMM17A, CHMP3, GEMIN7, CFDP1, ELOA3BP, ACTB, SLC35B1, HMGN2, RANBP2, TTF2, RPS27, DNAJC8, RPIA, H2AC12, PET117, RUMY2, TUBB8, ITGB7,
DSN1, TBCE, HIRA, ZMYND8, MEAF6, MAPK1, OR4N2, NSMCE2, CCT6A, HSPE1-MOB4, AMD1, SMARCA5, YEATS2, KIF14, TUBD1, ADRM1, CAND1, TMX2, NOS1AP, MRPL54, GTF3C5, NDUFA2, COX17, DIMT1, BAP1,
ATRIP, LINC03124, MIPEP, MRPL50, HDAC3, C1QBP, UBE3D, RRP1, SKP2, SF3B6, LSM5, DPY19L2, TIMM23, CCT7, CDK11A, NDUFA8, DDX18, ZW10, QRSL1, KANSL2, LCE1C, MYO1H, DLST, OR1J1, SLC4A7,
SRCAP, NCAPH, NDUFB10, ZSCAN20, SEC63, METAP1, PPAT, ALYREF, H2BC3, RHOQ, MRM3, PTMA, IFT70A, TEAD1, SLC25A19, DBF4, SDHC, MRPS18C, MTRF1L, UQCRC2, COG7, RPS19BP1, WAC, DHX16, YTHDF2,
RPL7L1, SMC6, SMARCD1, LRRC37A3, H2AC4, PSMD8, RICTOR, TIPIN, PEX5, RNF40, MRPS15, TMSB10, CTBP2, NAA35, SERBP1, CHTF8, DPH6, INS, COG6, GOLGA8K, SNRNP40, PGM3, SRF, NDUFB3, OR5K2,
PEX12, TUBE1, TEN1, BRD8, STAMBP, POP4, URB2, FGF10, ZNF676, SLC3A2, PPP1CB, ESS2, MRPL28, NUDCD3, VPS54, NASP, MRPS25, PDPK1, CENPE, FBLIM1, ZWINT, MED21, RNF14, UBC, RAD51C,
CDK4, CTU1, C1D, C19orf25, TIMM29, COA7, RPS7, BET1, GTF2H2C, SUDS3, ARGFX, HJURP, ZRANB2, GTF2H3, MRPS27, MRPS7, EMC2, TMEM41A, MRPL20, H2BC18, WDR89, MDM4, TMED8, NAPG, TAF1A,
NDUFS1, MGLL, MBD3L2, TCOF1, MRPL19, USP17L5, SDC1, MTERF4, LARS2, RPL13A, LINC02875, SRPRB, RFK, PSMG1, NUCB1, SDHA, POP7, FTSJ3, PAGR1, SKP1, PRAMEF6, DPH1, PXN, PPP1R15B, USP37,
OTOP1, SRRM2, RFFL, NBPF15, TUSC3, SREK1, SLC7A1, COX15, DCTN4, TMEM235, USH1G, SUGT1, H2AC7, DPH5, ORC5, RBM42, KATNB1, ACOT12, ERCC3, TTC14, UNC45A, PPM1D, DAP3, NDUFAF3, NF2,
FDXR, ARHGAP11A, GOLGA6L10, ARPC4, LARS1, PC, WSB2, MTERF3, NDUFAF7, POGZ, TUBGCP6, COA5, ACACA, CAP1, SDAD1, CAB39, PRPF18, CXXC1, NBPF11, CEP85, TAF13, NDE1, METTL17, MEX3A, SPDL1,
SPTLC1, KRTAP21-1, SSBP1, DROSHA, MCL1, HAPSTR1, NDUFB2, RPUSD4, PPIL1, PDE4DIP, TAF5L, C1orf74, KDSR, PPP1R7, GPAT2, LAMTOR2, CSH2, SLC38A2, TSFM, PEX2, HOXD13, STON1-GTF2A1L, RAB18, COX11, GRB2,
VPS36, BPTF, NPEPPS, MRM2, TMEM127, DDX46, DDX28, ADSS2, UQCRC1, XRCC2, UBE2G2, SLC39A10, RPL38, DDX19A, ZNF284, MOG, NDUFB9, ZNF506, ILK, MECR, POLRMT, PEX14, FASTKD5, ACOX1, PCYT1A,
SLC39A5, SDHAF2, ABCG1, MRPS30, TRIM49C, KRT10, STT3A, TMEM242, MXRA7, TRMT10C, MRPS2, CAMSAP2, RINT1, AGAP5, PSMG2, TUBA1B, PGLS, MKNK1, COQ2, WDR48, NKAPD1, SLC25A26, TFB2M, COG8, NCKAP1,
PFDN1, GOLT1B, RANBP3, ELP4, HSD17B4, NDUFC2, ZNF622, CCDC174, NOA1, HEATR3, SUPT4H1, FRG2, CPOX, DHX9, NCLN, OXSM, PDCD6, NELFCD, TFG, H2AC14, BNIP1, TACC3, EIF4B, PRDX1, PSPC1,
EIF4EBP1, SRP68, GOLGA6L1, SAP130, FAM32A, ZNF763, LPA, DAXX, PAXIP1, EEF1E1, AGO2, ERVW-1, ZFP57, EXOC1, SLC35G6, ARHGAP11B, NDC1, KDM8, ATP1B3, CAD, PDE12, ZACN, CRAMP1, PSME3, GNG13,
SIGLEC14, KLHL11, GSDMA, H2AZ1, GSTT2B, UQCR10, MRPS18A, NDUFS3, KNTC1, OLFML3, IPO4, FDX1, NPB, SPRR2G, PEDS1-UBE2V1, CENPC, ATP5MC1, TAF6L, UQCRQ, MGAT1, MTRNR2L8, H2AC13, ZNF442, CUL7, NPIPB5,
PDCL, NFRKB, ARPC2, ETFB, RAF1, KBTBD2, DRAP1, CARS2, DLG1, STRIP1, FANCF, USE1, PRDM10, E2F6, NDUFB7, UBE4B, DET1, DDX5, CYB5R4, USP1, ZCCHC9, ABHD11, TWNK, LIN52, MITF,
MRPS26, WBP1, OBSL1, EIF3J, COQ7, RPP38, RBSN, TEFM, MFSD11, CYLD, PDCD6IP, POU5F1B, PALB2, SLBP, H2BC15, E2F3, CCDC137, MBNL1, UBE2H, SELENOI, KRAS, CUL3, RFC4, TMED2, KIF18B,
CCDC144NL, LYRM2, OR11H1, C9orf78, OR2T2, DTX2, KPNA6, MFN2, TRA2B, SUPT20H, DRG1, DXO, DPH2, LIAS, RAB14, PPY, NDUFC1, NFYA, ZFP69B, SLC7A8, RRP9, SYNCRIP, HSF1, SMARCA4, NT5C,
PDCD7, PLGLB2, GADD45GIP1, NBEAL1, NIPBL, OR1D2, YME1L1, TMEM130, UFL1, INTS14, HNRNPA0, LCMT1, DPY30, SPTSSA, GATAD2A, SPDYE1, RHOH, LIMS1, UQCRB, OR2T5, CBX1, ANAPC10, PAICS, CENPS, GTF3C3,
INO80B, FAM120A2P, CLSPN, UMPS, CYP4F11, CFLAR, ANKRD36, MAD2L1BP, SLC35G3, DIDO1, CDH2, CHMP1A, ATIC, TAF12, PTTG1, TRPV3, SAMD4B, PRR22, MRPL22, FKBP3, LIPT1, FPGS, H3C11, NMT1, PCDHA4,
H2AC18, HNRNPCL1, RFC1, COQ5, SSB, MIMS1, TFIP11, NPIPA5, PA2G4, CHLSN, KRTAP9-4, CCDC106, SPDYE2, GAR1, ADAT3, TMT1A, PPP1R14B, OR2T3, CEP97, NHEJ1, POTEI, CDK6, ODR4, NDUFA9, H2BC10,
IDH3A, CYS1, NDUFA6, C22orf23, UBE2T, ACD, EIF3L, BCCIP, PPAN-P2RY11, WDR4, SARNP, GNL1, WDR54, TRAF2, UBXN4, NUFIP1, DUSP4, COX4I1, ITGAV, CNN2, TMEM240, CPNE7, SPATA31G1, MCRS1, CDYL,
SPRING1, SLC2A1, GGT1, RCOR1, INTS2, PFDN4, STIMATE-MUSTN1
